# Men1 Daxx Chronic Pancreatitis GSE145175 3

Organism: Mus musculus
Source: Enrichr library RNAseq Automatic GEO Signatures Mouse
Set type: genes differentially expressed between conditions of a GEO RNA-seq study

Up-regulated or higher (250):
Cfap69, Rit2, Tcaf1, Pcdhb11, Slc22a1, Sult4a1, Capn6, Gkn3, Aplp1, Erich3, Plet1, Zfp518b, Kcnk3, St6galnac5, Arnt2, Nlgn1, Bmx, Zfp467, Ptprs, Eps8l1, Bex2, Olfm4, C3ar1, Ephb2, Sv2b,
Pamr1, Msln, Sult1c2, Fras1, Drc4, Atp7b, Rims3, Gm44245, Ecm2, Scg2, Gdf10, Steap4, Pdgfra, Slc4a3, Cobl, Pcdhga3, C1s1, Zfhx4, Nsmf, Tbx1, Mlxipl, Itm2c, Myt1l, Sntg1, Timp2,
Scara3, Tmem198b, Bmf, Rarres2, Klk1b11, Dab2, Adam22, Gpr27, Gabrp, Podxl, Tox3, Gpr158, Mill2, Ndn, Gsta4, Peg3, Trpc4, Gpm6a, Ppp1r3c, Lix1l, Cdhr1, Wfdc18, S100g, Luzp2, Mest,
Adcy1, Olfml3, Best1, Sfrp1, Snap25, Angpt4, Bglap3, Neto1, Stard8, Ptprn, Grip1, Ror1, Agt, Kif12, Cym, Lrrc49, Emilin1, Mcub, Alb, Tmem45a, Tfpi, Myl1, Tspan11, Fxyd3, Tmem255a,
Slc16a12, Pkdcc, Thbs3, Pcdh11x, Hpca, Akr1c19, Tshz3, Pappa, Tmx4, Ajuba, Adam15, Pcdhgb2, F3, Gas1, Pwwp3b, Ugt1a6a, Def8, Cblif, Hepacam2, Mylk3, Pcdhgb1, Gas7, Ahsg, Plac9, Tubb3,
Zcchc24, Svopl, Wnt2, Fbxo2, Tmprss6, Ppp1r3a, Axin2, Vsig2, Hcar1, Muc16, Grin1, Dcx, Gm9797, Hbegf, Myt1, Jcad, Crip2, Fgf1, Tmprss4, Ccdc9b, Tro, Cyp4a12a, Gabbr2, Pzp2, Ehd4,
Mroh7, Aqp5, Dnajc10, Gria4, Slc30a8, Rundc3a, Azgp1, Cmtm3, Cntnap3, Chl1, Prrx1, Wfdc1, Wfdc15b, Bmper, Cbr3, Mal, Bnipl, Scn1b, Nsg1, Iyd, Cfh, Bcam, Serpina5, Cygb, Pcdhb6,
Ajap1, Pgc, Phactr1, Ptgs1, Gas6, Gm12573, Cldn2, Hyal1, Clstn2, Sult5a1, Rasgrf1, Mtmr11, Cdh16, Syt5, Bnc1, Dapk1, Lgr5, Sftpd, Enc1, Npc2, Klf10, Hr, Slc6a2, Limch1, Itgbl1,
Tgfb3, Igsf1, Twsg1, Unc80, Ogn, Sh2d7, Ptgs2, Adamts15, Plekhs1, Macroh2a2, Pid1, Rab3c, Ces2g, Tmem54, Fam131a, Myof, Rspo1, Dcaf12l1, Nrbp2, C4b, Vsig10l, Hspb3, Camk2n1, Syt4, Gmpr,
Ky, Pcsk1, C1qtnf1, Reln, Dio1, Bnc2, Slc4a10, Nxph1, Galr1, Mindy4, Gm10052, Isl1, Atp2b4, Serpina7, Rbp4, Th, Abca8a, Ildr2, Nhsl2, Steap2, Insrr, Cyp2j5, Lmtk3, C4bp, Plekhg1

Down-regulated or lower (250):
Cpsf4, Ttll9, Dennd3, Mthfd2, Slc7a6, Zbtb35, Dennd2d, Usp12, Trim39, Jmy, Kat6b, Ythdf1, Plcl2, Slc6a15, Tmem35a, Vmn2r9, Adamts9, Ptp4a2, Cox15, Atpsckmt, Piga, Acp3, Rptor, Nat8f7, Adamtsl3,
Npw, A630010A05Rik, Cdk2ap2, Gucd1, Hycc1, Nob1, Ltk, Psmb10, Gm16580, Ppm1h, Nfia, Zbtb46, Derl3, Pbx3, Gm18594, Tbc1d4, Cadps2, Ttpa, Slc35c1, Tsc22d2, Lrrc7, Dnajc21, Zyg11a, Errfi1, Bhlha15,
Pabpc4, Sfxn2, Gm45062, Plxnd1, Raet1e, Azin1, Otoa, Orc2, Stambpl1, Abhd2, Umod, Foxp1, Cplane2, E130308A19Rik, Mtfr1, Lysmd3, Men1, Meis2, Cd82, Ttyh1, Parm1, Plcl1, Magohb, Dock5, Tomm40,
Asrgl1, Cdc25a, Tpp2, Ube2h, Usp28, Pde8b, Nrp2, Entpd7, Usp32, Ddx54, Creld2, Mcrip2, Rap1gds1, Tnfaip8, Rffl, Smox, Fubp1, Ebag9, Clybl, Rps6ka6, Lcat, Tmeff1, Pcca, Retreg1, Gm9978,
Ptger4, Ube3d, Gm26558, Elovl5, Xk, Rftn2, D930020B18Rik, Als2cl, Scml4, Gorasp2, A930017M01Rik, Zc3h12b, Homer1, Baiap2, Smyd5, Tex30, Mxd1, Ntn1, Ccdc162, Col7a1, Slc7a3, Ccbe1, Gm10557, Pptc7, Arhgef26,
Cacna1d, Dedd2, Zcwpw1, Ttc7b, B4galnt1, Serpini1, Hyou1, Rsad1, Zbtb11, Siah2, A730049H05Rik, Kcnd3, Ctrl, CH25-588N10.2, Ap4m1, 1700028J19Rik, Gpc1, Tdrd5, Manf, Arhgap26, Gnai1, Tm6sf2, Rbm47, Nphs1, Gfra1,
Pde3b, BC026585, Gm18971, Med14, Syvn1, Bicra, Eif2ak1, Slc28a3, Zbtb6, Pkp3, Zcchc2, Bcat2, Nhsl1, Cish, Sypl2, Pik3ap1, Aqp12, Fgl2, Upf3a, Kdm3a, Akr1b1, Nt5dc3, Cldn6, Thbs4, Cbs,
Nat8, Tstd3, Mast3, Txndc11, Apip, Arsg, Adat3, Hp1bp3, Asxl2, Prrc1, Slc7a5, Edaradd, Gadd45b, Atf6b, Miga1, Irag2, Zfp281, Clip1, Pkd1l2, Klf15, Zfp882, E030030I06Rik, Gm9923, Galnt6, Tshb,
Slc26a10, Gm20257, Kremen2, Cldn10, Notch1, Slc35d1, Tmem221, Isoc2a, Hmga1, Hspa5, Ern1, Procr, Elmod2, Socs4, Eci3, Syncrip, Plekhb1, Abtb2, Nt5c3b, Crb1, Mcts2, Mknk1, Washc5, Cela1, GM21833,
Ccdc97, Lsm6, Ifrd1, Pigm, Rreb1, Slc7a11, Mroh1, Gpr26, Hsph1, Prpsap1, Zfp518a, Vmn2r8, Far2, Gca, Klhl11, Shisa7, Snx25, Hypk, Asah2, Hmgn2-ps, Hdac4, Ahcyl2, Ehhadh, Slc38a1, Rab39b

Study: GSE145175
